Organism: Homo sapiens
Source: Enrichr library LINCS L1000 Chem Pert
Set type: genes differentially expressed after treatment with a drug or compound
Resource: https://clue.io/

Up-regulated or higher (72):
PDHX, SMARCA4, ALAS1, NCAPD2, LHPP, RALBP1, PTPRF, ATG3, TRAK2, CTSL, DEXI, WDR26, HTR1B, DHRS12, ARHGAP28, RREB1, IDH3A, PLEKHH3, ACAT2, POU5F1P4, COPS8, TLR5, ANGEL2, PPM1B, APOA1,
ACSM1, DTNA, GMFB, DPY19L1, NUP62, ADAMTS7, GHRHR, CALM1, RBCK1, EDA, KCNK10, ATP6V0A2, HAVCR1, ADGRD2, PRDM10, AURKA, RHO, RSU1, PRDM16, LAMB4, C11orf71, SLC26A1, PIK3R3, DLGAP4, CLIC5,
GTPBP1, CIB2, HCG4B, COMMD4, GTF2E2, ADAM20, TMT1A, RENBP, BHMT2, NISCH, HNRNPR, CD164, KCNMA1, R3HDM4, BTG1, ARF6, NOTCH1, CDKN2A, PPFIA1, OPRM1, P2RY2, PRPSAP2

Down-regulated or lower (102):
ACOT7 AKT3 ARHGAP32 ARHGAP33 ARL4A ARMC8 ASGR1 ASGR2 ATP2A2 ATP9A AVIL BAD BLCAP BNC2 CALM1 CD24 CDC14A CDC5L CDK1 CDK10 CENPC CEP97 CLCNKB CLEC7A COCH
CPNE6 CREBBP CX3CL1 DNAH9 DNAJC6 DYRK1B EDA2R EIF5A ERAP1 ERC2 ETHE1 FBXO11 GJB3 GUF1 HBB HDC HLA-DMA HNRNPD HTR3A IL22RA1 INHBE INO80B IQGAP1 KCNK5 KDM4A
KLHL22 LINC01565 LYRM1 MTCL1 NAV2 NFIL3 NR4A1 OSBPL7 PLP1 PLS3 PLSCR1 PLXDC1 PLXNA1 PODXL POLR1HASP PPP1R14B PTGDR RFPL2 RFX1 RLBP1 RPL18 RREB1 SIKE1 SLC22A1 SLC30A10
SLC38A6 SLC3A2 SOX11 SPINK2 SRC SSTR3 STAT5B STX1A TCF12 TM9SF1 TMEM258 TOX4 TUBB6 USP14 VPS26C XPNPEP2 YME1L1 ZNF821 ZNF83 ZNF839 ZNF93 ZNHIT1 ZNRF4 ZPBP ZRSR2
ZSCAN12 ZSCAN2

Gene list: CPC015 PHH 24H-vorinostat-10.0
